RPS6KA1
Homo sapiens, Enrichr library LINCS L1000 CRISPR KO Consensus Sigs

Set type: genes differentially expressed after knockdown, knockout, mutation or overexpression of the named gene
Resource: https://maayanlab.cloud/sigcom-lincs/#/Download

Up-regulated or higher (245):
NSDHL, SMYD2, HOXB6, CYCS, DPEP1, REEP5, AHNAK, TP53I3, SULT1C2, MME, MZB1, PTX3, ACOX2, GADD45A, DIP2C, KLK10, TMEM106B, ALG5, KRT1, CIAO3, LYPD3, ZEB1, SCGB1D2, PPP1R3C, CAPN2,
CXCR4, GULP1, POLR2J2, KLF2, PDLIM4, SCN3A, PCLO, ADGRE5, TMEM177, COL6A1, S100A12, MDK, KRT16, COBLL1, THBS2, DOCK4, SEMA3C, MAOB, PTGER3, ALOX5, PTPRK, MRPL57, RWDD2B, SLC37A4, PTRH2,
SLC3A1, RAI14, UBR7, CCDC198, ARMCX1, DEFB1, SLC17A3, ATP6V1D, PCP4, KRT6A, HLA-DQA1, MGAT2, DEPP1, AIMP2, ALDH2, MRPL40, KLK5, DDX10, CD200, CRIP1, EMX2, COA3, SLC7A7, CNIH1, RPA3,
KRT6B, SH3TC1, FST, RGS4, ZWINT, SMAD3, KLK8, POLE2, SESN1, THY1, RIPOR2, PPP1R16B, EXT1, BBOX1, ICAM2, DDAH2, MSRB1, TM4SF4, LACTB2, COX7A2L, STEAP1, TXNDC9, MMP11, FABP6, GATA6,
RHOB, PXMP4, JCAD, KLK7, TST, NT5E, S100A7, ASNS, PDZK1IP1, MCM6, TNNT1, CARHSP1, IFI35, GSPT2, ZNF277, COXFA4L2, IGF1, ZDHHC6, MAL, CYP3A5, TMPRSS3, PFKM, APEX1, DOK5, LRRN3,
PRUNE2, MFAP5, CEMIP, GJA1, EFCAB11, PRIM1, SMAGP, SPRR1B, RHCG, MB, CLDN10, TBC1D9, RPS5, VSNL1, LGALS3, QPCT, CDC42EP3, MYT1L, ISG20, GRB7, HSD17B11, YPEL5, FXYD2, PWP1, PHLDA2,
WT1, MYBPC1, FGFR3, SERPINA1, SAP30, ACVR1B, EVI2A, NUSAP1, VEGFA, TYMS, S100A9, CD9, ZNF239, GOT1, DEPTOR, HNMT, GLUD1, ABCC4, NUDT1, ZNF185, CKB, IFI6, SLC38A1, TRAF5, UGP2,
IDH2, PLIN2, EMP3, CA12, LY6D, IL15, ENPEP, GEMIN6, GSTZ1, HOXB2, ENPP2, PRDX3, DIPK1A, S100A14, FLG, NSA2, COL11A1, SPRR2B, HSPH1, MSRB2, SCN3B, PLN, POLR1D, PPP2R3C, PCLAF,
IFIT5, MAMLD1, RXYLT1, TSPAN7, ASPN, MEIS2, PI3, NPY, RLN2, COPZ2, HSD17B8, MRPL15, CDH6, PBLD, GTF3A, NUP37, CCK, YWHAH, TMEM38B, COL6A3, KRT14, ZDHHC4, ESD, PLCL1, S100A8,
CHAC1, PAGE4, TERF2, MORC4, PLBD1, MAGEA3, LRRC17, IMPDH2, CTTN, SCML1, HOXD1, MBOAT7, HILPDA, NR3C1, KLK6, PLAU, PFDN5, VRK1, LGALS2, NEFM

Down-regulated or lower (248):
A2M, ABCA2, ABCA8, ABCG1, ABLIM1, ADCY7, ADCY9, ADGRG2, ADH1B, AGO3, AGR2, AHCYL1, AHCYL2, AKR1C2, ANKS1A, ANXA3, APLP2, APOD, ARID1A, ARID4B, ASAP1, ASAP2, ASCL1, ATP1A1, ATP5IF1,
ATP8A1, BEX1, BRD2, BSCL2, C3, CACNA2D2, CALCA, CAPZB, CCDC88A, CD302, CDH19, CDKN2AIP, CDS1, CFH, CGA, CHD7, CIT, CLEC2B, CLU, CNR1, COG7, COL15A1, COL4A5, COL9A3, COTL1,
CP, CPM, CRK, CTBP1, CTSC, CXCL1, CYP1A1, DHCR24, DIAPH2, DLK1, DLX2, DNAJC12, DPT, DVL1, EIF4G1, EIF4G3, EPCAM, EXOSC10, F3, FABP4, FASN, FBN2, FCGBP, FUBP1, FUCA1,
FXYD6, GALNT2, GALNT7, GAS7, GATAD2A, GCLC, GNAS, GNB1, GPM6B, GPX3, GZMA, HDAC1, HIP1, HOPX, HSPA5, ICMT, ID1, IGSF3, INAVA, INPP5A, INSM1, IRS2, ITGB2, ITPKB, ITPR3,
JAKMIP2, KAZN, KHSRP, KIF1B, KIF5B, KLF5, KPNB1, L1CAM, LAPTM4B, LASP1, LDLRAP1, LGALS3BP, LIMCH1, LPCAT1, LPL, LPP, LRP4, MALL, MAN1C1, MAOA, MAP7, MAST2, MBP, MECOM, MGLL,
MGP, MKNK2, MKRN1, MSN, MYH11, NACC2, NADK, NAP1L2, NKX2-1, NKX2-2, NLGN4X, NR2F2, NRIP3, OBSL1, OLFM1, OLFML2A, PBX1, PBX3, PCF11, PCSK1, PDZD2, PEBP1, PGC, PHACTR2, PHIP,
PHLPP1, PIAS3, PLA2G2A, PLAAT1, PLAC8, PLCB3, PLCB4, PLEKHB1, PLOD1, PLP1, PLPP2, PODXL, PRDX1, PRDX2, PRKCZ, PROM1, PRSS8, PSMD2, PTCH1, PTHLH, PTPRN2, PTPRZ1, PUM1, RAB11FIP1, RABEP2,
RAD21, RARRES1, RASSF2, RASSF4, RBL2, REEP1, RERE, RET, RFX5, RPRD2, RPS6KA1, RPS6KA5, RRBP1, RSRP1, RUNX3, S100B, SCARB2, SCGB1A1, SCNN1B, SCRIB, SDF4, SEC16A, SEL1L3, SELENOP, SERPING1,
SETBP1, SFRP1, SFTPD, SLC26A2, SLC39A8, SLC7A11, SLPI, SMARCC2, SOX11, SPAG1, SPAG6, SPARC, SPATA6, SPRY2, SRC, SRPX, STIP1, STK10, STX3, TARDBP, TBC1D2B, TCIM, TENT5A, TFF3, THBS4,
TIMP3, TIMP4, TKTL1, TMEM255A, TNPO3, TRAK1, TSC22D1, TSC22D2, TSPAN1, TSPAN13, TSPAN8, TXLNA, UBE4B, UNC13B, USP13, WWTR1, YTHDF2, YWHAB, ZC3HAV1, ZCCHC24, ZFP36L1, ZNF395, ZNF516
